# Genes Down-Regulated In HD Fibroblasts Treated With ZFP-A Vs Control GSE127820

Organism: Mus musculus
Source: Enrichr library HDSigDB Mouse 2021
Set type: gene signatures collected for Huntington's disease research
Resource: https://www.hdinhd.org/

Genes (24):
Abhd15 Baalc Cited4 Cryab Esyt1 Frmd5 Gls Hint2 Hnrnpdl Htt Isg20 Layn Mab21l1 Mgll Nap1l3 Pde7b Phkg2 Pik3cd Pip4p2 Rdh14 S1pr3 Stc1 Steap1 Thap11

Study: GSE127820
